# CRCGN008_HEPG2_24H:P23

Organism: Homo sapiens
Source: Harmonizome dataset Carcinogenome Chemical Perturbation Carcinogenicity Signatures
Set type: small molecule perturbation
Association: gene-small molecule perturbation associations by differential expression of gene following small molecule perturbation
Measurement: gene expression by L1000 assay

nitrosoethylmethylamine 2.46 um perturbation at 24 h in HEPG2 (Carcinogenome)

Increased expression (36):
UBQLN2 BAX ABCC5 NOTCH1 AMDHD2 CCL2 P4HTM GPER1 ABHD4 CHN1 PEX11A VPS28 SFTPB TBXA2R NUP133 PFKL MAP3K4 TRIM13 CDPF1 BPHL PSMB8 RRS1 FOXO3 RPS6KA1 PAF1
ZFP36 IKZF1 SEMA4C STXBP2 ARID3A POLR1B UAP1L1 ECD DNAJC15 KAT6A WDTC1

Decreased expression (35):
TLCD3A, UGDH, BLCAP, NT5DC2, PCNA, DHRS7, LDHD, ADI1, ZMIZ1, FABP5, AZGP1, ALDH1A1, FASTKD5, PKIG, CD58, DDX3Y, CLTB, DCK, CASP7, PDZD2, SYNGAP1, OXA1L, ZW10, NRIP1, DZANK1,
CDC25B, KIF16B, HMG20B, SMC3, MBOAT2, BUB1B, PYGB, DDIT4, KLHDC8A, ITGB1BP1
